Organism: Homo sapiens
Source: Enrichr library LINCS L1000 Chem Pert
Set type: genes differentially expressed after treatment with a drug or compound
Resource: https://clue.io/

Up-regulated or higher (112):
ADAMTS7, ADCY2, ADRA2B, AGO2, AK2, ALOX5AP, ANKRA2, AP2S1, AQP1, ARHGAP28, ARHGAP33, ARHGAP35, ARID5B, ARMC1, ATP11A, ATP1A1, ATP2B1, ATP2C1, ATP5F1D, ATP5MJ, ATP6V0E1, ATXN10, BTN2A2, C11orf71, CACNA1I,
CACNG5, CALU, CARMIL1, CCDC59, CCND2, CCND3, CD164, CD44, CERS4, CHD8, CLDN7, CMAS, COPZ2, DSG2, DTNA, DUSP3, DUSP5, EDA2R, EDEM3, EMC7, EN1, ERBB3, FAIM, FOXC2, FRZB,
GNAT1, GNG5, GOLGA2, GPR22, GRM5, GTF2E2, HACL2, HAUS5, HAVCR1, HEMK1, HMGA2, HNF4G, HOMER2, HOXA1, HOXB8, HUNK, HUS1, IQCH, KAT8, KCNK5, LAMA1, LAP3, MYOZ2, NABP1, NPEPL1,
NPR2, NPTN, NQO2, NR3C1, NRP1, NUCB2, PHKB, PKLR, PLXNA1, POLD4, POU5F1P4, PPID, PPP2R5A, PPP6R1, PRCP, PRKAG2, PRKCI, PTPN13, PTPRF, QKI, RFX1, RIMS2, RPA1, SERPINA6, TBC1D9,
TCF12, TCP10L3, TRIM13, UBE2C, UBQLN2, UTP14A, WNT7A, WSB2, XBP1, ZFAND5, ZNF768, ZWINT

Down-regulated or lower (53):
ADCY1 ALAD ALMS1 ALPK3 ATP5MG ATP6V1D ATXN3 ATXN7L1 BLNK BLOC1S1 C10orf95 CAPN3 CASP2 CDC25A CDKL3 CLN3 CLOCK CPNE6 CPOX CSTF1 CTR9 DAXX DCK DICER1 DLGAP1
DNAH17 EIF2B3 ELP4 EXOC2 FBP2 FBXL5 FIS1 FOXG1 FRS2 FUBP1 GABPB1-IT1 GP2 H2BC12 HCN2 HESX1 HFE KAZN KIF14 LBR NGRN PIP4K2C PRLH QTMAN RPP38 RUVBL1
SNHG20 STAT5B TCTN3

Gene list: CPC006 CORL23 6H-BRD-K04853698-10.0
